CRCGN014_HEPG2_3H:J03
Homo sapiens, Harmonizome dataset Carcinogenome Chemical Perturbation Carcinogenicity Signatures

trisodium 5-oxo-1-(4-sulfonatophenyl)-4-[(e)-(4-sulfonatophenyl)diazenyl]-2,5-dihydro-1h-pyrazole-3-carboxylate 20.58 um perturbation at 3 h in HEPG2 (Carcinogenome)

Set type: small molecule perturbation
Association: gene-small molecule perturbation associations by differential expression of gene following small molecule perturbation
Measurement: gene expression by L1000 assay

Increased expression (78):
ABCC5, ANO1, STK10, SNAP25, RPL39L, C2CD2, MAP7, MOK, KCNK1, HERC6, PTGS2, MNAT1, STIMATE, KIFBP, E2F2, MLLT11, PRKCH, GATA3, ABHD6, SYNGAP1, SUV39H1, NUDT9, DHX29, CHN1, VPS28,
CCL2, IKBKE, CLSTN2, SHB, ADRB2, CYCS, LRCH3, INPP4B, EPHA3, CRTAP, GNAI2, DCUN1D4, LCAT, SNX7, STAT5B, SIX1, NFKB2, CXCL2, ERCC6, GPR176, PNN, AFAP1, CEBPZ, SLC66A3, PARP1,
ANXA6, ZNF208, PRR5, TMEM268, KLRC4, TRIM58, SNRPE, CEP63, TBP, STXBP2, MCF2, REPS2, MAGEC1, CFAP44, ENTPD3, WDR41, TAC1, CNPY3, SP4, EGLN1, KLRC3, ZNF589, RHOC, DONSON, ZKSCAN8,
CBR3, ZNF84, IL12A

Decreased expression (45):
CCNB2, LDHD, CDKN1B, LOC124907782, COG2, OXA1L, PEG10, ITGAE, BPHL, ADI1, TLCD3A, FAIM, ITFG1, EGF, PPP1R14D, REEP5, TBC1D31, ATG4A, AHDC1, ARID5B, TSTD1, ST6GALNAC2, TNKS2, RGS2, FASTKD5,
NGRN, VAT1, NUP85, PECR, PCNA, TXNDC9, COA7, RPL3L, MRPS7, ABCD3, IRF2BP1, NAT9, LEMD3, C5, COG4, TMEM164, TMEM126B, CHRFAM7A, ZMIZ1, MTA2
